# HEATR5B

Organism: Homo sapiens
Source: CM4AI KOLF21J CRISPRi Gene Perturbation Atlas, Harmonizome

Up-regulated genes (238):
C2orf68 NLRC5 TFAP2E PECR BIN1 CES2 RAB7A LAIR1 TFDP2 WDR87 GCNT3 CTSO ADAM12 IFNE PLOD1 GK3 OTUD5 PIK3C2G CER1 HDHD3 NDUFA1 SOX8 ENTPD8 VSX2 ZNF365
FAM177B SPAG6 GBX1 SNRPD2 SP6 UEVLD SLC7A4 GRM6 ZC2HC1B LILRB3 ATPAF1 SLC22A13 APOH ZBTB9 SFRP4 ARL14EPL ATOH1 RIBC1 NMBR TIGIT C2orf66 TBX1 PLIN4 MAOB FAM24B
FGFBP1 IL22RA1 FRMPD1 SYNDIG1 ANXA1 ARSF IMPA2 CAPRIN2 SMIM38 BBS2 OSBPL11 PDE6C MYOM3 TRAF3IP3 KCNK4 EDIL3 SMIM26 IHO1 PRKAG2 TMPRSS12 DNAH12 PNOC NPIPA7 SEPTIN12 PNLIPRP2
CALHM2 GPR61 CXorf65 FAM167B DLK2 KLK12 SH2D4B FOXE3 CRTAP SERPINB5 LURAP1L CENPI CYP2A6 POTEI MOGAT2 TTC16 OLIG1 EVI2B DHRS11 MMAA KLHDC1 TXNDC8 NR1D1 EDN1 GSDMB
COX8C PRKCB OOSP1 CPNE5 GAR1 TRHR GTSF1 CTSS MT1M RNF224 TMEM176B TLN1 FKBP1C RNF222 VIT NCKIPSD DISC1 BBS12 ADAMTS9 CLK4 ERMN TMEM132D NHP2 XYLT1 NCR3
KCNG2 TBC1D26 SMIM43 CDK19 SCRT2 RHOD MEIS1 HYI RNF103 LRCOL1 DUSP2 PDCL2 PTPRJ SAA2 ADAM23 LTBP2 SLC10A6 VCX3B SLC12A9 CXXC4 KCNJ5 INSM1 VPS35L OXCT2 CPLANE2
LYVE1 ZAN CLNK PSME1 GDPD3 CCR3 MDGA1 ZPBP OR13A1 ATP1A4 LGI1 RC3H2 CATIP SPEGNB CBY2 ANTKMT XPC CCM2 CD274 FZD1 GPBAR1 ZAR1L TMEM184A BRICD5 SLC12A3
HMGCL LRG1 GALNT9 NBR1 C7orf57 AVPR1A SYT16 CLDN19 LARS2 CBFA2T3 STMND1 CD3E SERPINA6 VWA7 IARS2 LPA HPS5 REM1 PLET1 ZNF703 CEL TSPAN16 MAVS ZMAT2 ZNF451
CLEC6A HRH1 TUBA3E GMNC PRSS54 C16orf54 ADIRF GDNF C1QL3 JMJD7 MYL4 MSMO1 MAGEA10 KLC3 KCNH4 MAPK8 MSLN ZNF605 ARMCX6 OAZ2 ITGA8 TBC1D3L PDLIM4 RAMP3 NTSR1
RNASE1 DHRS2 MAP3K7 SLC30A2 KRTAP13-4 RLIG1 HLA-DOB SPTBN5 MMP28 GLB1 RIMBP2 KDM5B ANGPT2
